Differentially Expressed Genes In Brainstem Of HD Q175 Mice PMID26900923
Mus musculus, Enrichr library HDSigDB Mouse 2021

Study: PMID:26900923
Set type: gene signatures collected for Huntington's disease research
Resource: https://www.hdinhd.org/

Genes (678):
Aacs, Aass, Abca1, Abca2, Abcg1, Abhd1, Abhd3, Abl1, Acap2, Acat2, Acot1, Acsbg1, Acsl3, Acsm3, Acss2, Acss3, Acy3, Ada, Adam10, Adam17, Adcy7, Adgrg6, Ado, Afap1, Agt,
Alcam, Aldh3b1, Aldoc, Angpt1, Ankrd13a, Ankrd13d, Ankrd40, Ankub1, Anln, Ano10, Anp32e, Antxr1, Anxa5, Apbb1ip, Apbb2, Apln, Aplp1, Aplp2, Apod, Apold1, Apool, Arc, Arfgap3, Arfip1, Arhgdig,
Arhgef10, Arhgef2, Arhgef37, Arpc1b, Arsb, Arsg, Aspa, Atf5, Atl2, Atl3, Atp10b, Atp11a, Atp13a4, Atp1b3, Atp6v1g2, Atp7a, Atp9a, AW551984, B2m, B4galnt4, Baalc, Baz2b, Bcas1, Bche, Bcor,
Brinp3, Bst2, Btbd16, Btbd17, C1qtnf12, Cacna2d4, Card19, Carhsp1, Cbln1, Cbs, Ccbe1, Ccdc88a, Ccdc9b, Ccl3, Ccnd2, Ccp110, Cd82, Cdc42ep2, Cdc42ep4, Cdh11, Cdh19, Cdkn1c, Cep19, Cflar, Chd7,
Chdh, Chgb, Chn2, Chp2, Chst3, Cilk1, Cldn11, Cldn14, Clec7a, Clic4, Clmn, Cnksr3, Cnn3, Cntn2, Cobll1, Col9a2, Col9a3, Cox6b2, Cox7a1, Cpe, Cpox, Cpt2, Cpxm2, Creb3l2, Csad,
Cst7, Ctnna1, Ctnnd1, Cyb5r2, Cyth1, Dao, Ddr1, Ddx60, Decr1, Dennd11, Depdc1b, Desi1, Dgat2, Dhcr24, Dhcr7, Dipk1c, Dipk2a, Dixdc1, Dll1, Dmbx1, Dmrta1, Dnah8, Dock9, Dpysl5, Dscaml1,
Dsel, Dusp15, Dusp3, E2f2, Ece2, Ech1, Eda2r, Efhd1, Egln3, Ehd1, Eid1, Elavl3, Elf1, Ell2, Elovl2, Emilin2, Enho, Enpp1, Enpp3, Enpp6, Epb41l2, Ephx1, Epn2, Erap1, Erbb3,
Erbin, Esr1, Etnppl, Etv1, Etv4, Etv5, Evi2a, Eya4, Ezr, Fa2h, Faah, Fabp5, Fads1, Fads2, Fam120c, Fam234a, Fam53b, Fbxl3, Fbxo32, Fcgr2b, Fdft1, Fdps, Fgd3, Fgf1, Fgf7,
Fgfr2, Fgfr3, Fibin, Fjx1, Fkbp14, Flvcr1, Fnbp1, Folh1, Foxo1, Foxo4, Fras1, Frmd4a, Fth1, Gab2, Gabbr1, Gadd45a, Galnt10, Galnt11, Galnt4, Galnt6, Galnt7, Gatm, Gbp11, Gca, Gdpd5,
Gfra1, Gid4, Gja1, Gjc2, Gjc3, Glcci1, Glrx2, Glud1, Glul, Gnb4, Gng11, Gng12, Golga7b, Gpr155, Gpr62, Gpsm2, Greb1, Grhpr, Gria1, Grin2c, Grk3, Grk4, Grm3, Gsg1l, Gsn,
Gss, Gstm2, Gtf2e1, Gtf2i, Hadha, Hbegf, Hebp1, Hes5, Heyl, Hfe, Hhip, Hid1, Hip1r, Hmgcr, Hoxa6, Hoxa9, Hoxd9, Hrh1, Hsd11b1, Hsd17b4, Hsd17b7, Hsdl2, Htra3, Htt, Idi1-ps1,
Ifi27l2b, Ifi44, Ifih1, Ifit1bl1, Ifit2, Ifit3, Igfbp4, Igsf1, Ikzf2, Il12rb1, Il17b, Il17rb, Il33, Inka2, Inpp5f, Inppl1, Insig1, Ints4, Iqcb1, Irf7, Itga7, Itgad, Itgav, Itgax, Itih3,
Itprid2, Jak2, Jam2, Jam3, Jup, Kazn, Kcna6, Kcnip3, Kcnk13, Kctd10, Kctd12, Kctd3, Kctd5, Kif13b, Kirrel3, Klhl2, Kndc1, Ktn1, Lad1, Lamp2, Lcorl, Lctl, Ldb3, Ldlr, Ldlrad3,
Lgals3bp, Lgi3, Lgi4, Lhfpl2, Lima1, Limd1, Lin28b, Lipe, Lix1l, Lmntd1, Lpar6, Lrch3, Lrig1, Lrig3, Lrp10, Lrp4, Lrrc4, Lrrc42, Lrrc8d, Lrrn1, Lrrtm3, Lss, Macrod1, Magel2, Mal,
Maml2, Map6d1, Mapkapk3, Marchf1, Marchf8, Marcksl1, Masp1, Megf10, Megf11, Mest, Mfsd2a, Mif4gd, Mir1249, Mkrn1, Mlh3, Mmd2, Mobp, Mpp2, Mras, Mrm1, Msantd1, Msmo1, Mthfr, Mtss2, Mvd,
Mvk, Mybpc1, Myh6, Myo1d, Myo1e, Ncan, Nckap5, Nde1, Ndp, Ndrg2, Nectin1, Nek7, Nek9, Neo1, Nf2, Nfe2l2, Nfe2l3, Nfib, Nfya, Ngfr, Nhlrc4, Niban2, Nipal3, Nkain4, Nmi,
Nod1, Notch1, Npc1, Nrarp, Nrsn2, Nsdhl, Ntsr2, Olig1, Olig2, Omg, Opn4, Osbpl5, Otud7b, Oxsr1, P2rx4, P2rx7, P4ha3, Pak2, Paqr6, Pard3, Parp12, Pbxip1, Pcdh15, Pcdhga10, Pcdhga11,
Pcdhga9, Pcdhgb1, Pcdhgb2, Pcolce2, Pcyt2, Pde8a, Pdgfd, Pdlim2, Pdlim5, Pdzrn4, Peli1, Pex5l, Pfpl, Pgm1, Phactr1, Phactr4, Phf21a, Phka1, Phlpp1, Piga, Pigh, Pitpnc1, Pla2g4a, Pla2g7, Plcg2,
Pld1, Plekho2, Plp1, Plpp2, Plpp3, Plppr5, Pls1, Plxdc2, Plxnb3, Pmm1, Pmm2, Pmp22, Pnma3, Poc1a, Polr2a, Pon2, Pon3, Pou3f3, Ppl, Ppp1r3c, Ppp2r3a, Ppp6c, Pradc1, Prag1, Prex1,
Prkag3, Prkcq, Prkd3, Prnp, Proca1, Prox1, Prps2, Prr18, Prrg1, Prxl2a, Psat1, Ptk2, Ptpn13, Ptprd, Qdpr, Rab20, Rab31, Rab37, Rag1, Rasal2, Rb1, Rbl2, Rcn2, Rdh11, Rdm1,
Rdx, Reep3, Retreg1, Rftn2, Rhobtb3, Rhog, Rhoj, Rimklb, Rnf130, Rnf144a, Rnf43, Rnf7, Rngtt, Rnpep, Ror2, Rp2, Rps6ka5, Rrbp1, Rrm2b, Rubcn, Ryr1, S100b, S1pr1, Sack1b, Sack1d,
Sall1, Sall2, Satb1, Sc5d, Scamp2, Sec24d, Selenot, Sema3d, Sema4a, Sema4d, Septin11, Septin5, Septin7, Serinc5, Sertad2, Sfrp5, Sft2d2, Sfxn5, Sgpp1, Sh3bgrl, Sh3bp5, Sh3d19, Sh3glb1, Sh3tc2, Shc4,
Sirt2, Skap2, Slc12a2, Slc13a5, Slc1a2, Slc25a1, Slc25a18, Slc29a1, Slc31a1, Slc34a3, Slc35f2, Slc37a3, Slc45a3, Slc4a1ap, Slc4a2, Slc67a1, Slc6a11, Slc7a10, Smad3, Smoc1, Smurf2, Snx18, Sox8, Sparc, Sparcl1,
Spata13, Spata2, Spns2, Spock3, Spop, Sqle, Srebf1, Srpk3, Ss18, Stag2, Stam2, Stat1, Strn, Sulf2, Syne3, Syngr2, Syp, Tasor, Tbc1d8b, Tbc1d9b, Tcf12, Tcf4, Tex261, Tfdp1, Tfdp2,
Thbs2, Thsd1, Thsd7a, Thy1, Tjp2, Tkt, Tlcd1, Tln1, Tm7sf2, Tm7sf3, Tmc3, Tmc6, Tmc7, Tmcc3, Tmed5, Tmed7, Tmeff1, Tmem144, Tmem150a, Tmem179, Tmem185b, Tmem25, Tmem268, Tmem278, Tmem97,
Tmem98, Tmod1, Tmprss5, Tmprss7, Tmtc2, Tnfaip6, Tnfrsf13c, Tnni1, Tns3, Top2b, Tor1aip1, Tppp, Tprkb, Traf6, Trak2, Trim25, Trim56, Trim59, Trip4, Trnp1, Tspan15, Tspan2, Tspyl2, Tst, Ttyh1,
Txndc16, Ubap1l, Ubl3, Ugp2, Unc5b, Usp18, Usp25, Usp54, Vash1, Vegfa, Vmac, Vwa1, Vxn, Wasf2, Wdr6, Wipf1, Wls, Wnt3, Xaf1, Ypel2, Ywhah, Zcchc24, Zer1, Zfand6, Zfp14,
Zhx2, Zmpste24, Zranb2
